Gene list: NOTCH3 KD human GSE27424 sample 1409
Species: Homo sapiens
Database: Enrichr library Gene Perturbations from GEO
Study: GSE27424
Set type: genes differentially expressed after knockdown, knockout, mutation or overexpression of the named gene
Resource: http://www.ncbi.nlm.nih.gov/geo/

Up-regulated or higher (235):
ADAM23, ADGRL2, ALDH1A1, ALX1, ANPEP, ATAD5, BCHE, BCL2, BEX1, BGN, BMPR1B, C14orf132, C8orf88, CABLES1, CCL20, CCN2, CCNE2, CD302, CD70, CDC42EP2, CDC45, CDC6, CDH2, CENPV, CH25H,
CHRNA5, CHRNA9, CHST2, CLGN, CNRIP1, COL5A1, CPE, CPPED1, CRIP1, CRISPLD1, CSF3, CXCL1, CXCL3, CXCL6, CXCL8, CYP1B1, CYP24A1, DAAM2, DACT1, DANCR, DCN, DISC1, DNAJC12, DNM1, DUSP6,
DUXAP10, DUXAP9, E2F1, E2F2, EDIL3, EEIG2, EGR3, ENPP1, EOMES, EP300-AS1, EPB41L3, EPDR1, EPHA7, EREG, ESM1, F2RL2, FABP4, FAM111B, FAM13C, FAM216A, FANCB, FAP, FAT3, FBN1, FDCSP,
FGF14-AS2, FGF2, FIBIN, FKBP10, FOSL1, FOXC2, FOXF2, FOXG1, GEM, GFPT2, GLDC, GNG11, GNG2, GRB14, GREM1, GXYLT2, GYPC, H3C11, HAS2, HS3ST3A1, HSD17B3, HSPA12A, HTN3, ID1, IGFBP4,
IL13RA2, IL6, IQGAP2, IRAK3, JAM3, KCNN4, KIF15, KLHL23, KYNU, LAMA4, LAPTM5, LHX1, LIF, LOC100130911, LOC100288985, LOC100506676, LOC100506691, LOC101927746, LOC285628, LOC338620, LOC728819, LOX, LRRC17, LRRC20, LSAMP,
LYPD6, MARS2, MCF2L2, MCM10, MCM2, MCM5, MEF2C, MEG8, MEST, MGC12916, MGMT, MIR155HG, MIR17HG, MKX, MYBL2, MYC, MYOM2, NAP1L3, NCAM1, NFATC2, NOVA1, NRGN, P2RX5, PALM2AKAP2, PCDH20,
PCOLCE2, PCSK1, PDE4B, PDGFRA, PDXP, PDZRN3, PEG10, PELI2, PIMREG, PITX2, PKN1, PLAT, PNPLA3, PODXL, PTGER2, PTGS2, PTPRD, PTPRD-AS1, PTPRO, PTX3, PXN-AS1, RBMY1J, RECQL4, RGL1, RGS17,
RGS4, RGS7, RHOBTB3, RNF175, ROS1, RSPO3, SALL1, SAMD5, SARM1, SH3RF3, SHISA2, SHISA3, SIGIRR, SLC16A7, SLC22A4, SLC27A5, SLC2A10, SLC43A1, SLC43A3, SLC47A1, SLCO1B3, SLCO4A1, SLITRK4, SPC25, SPRY2,
SPRY4-IT1, SRPX2, STATH, STC1, SUSD5, SV2A, SVIP, TBXA2R, TCEA3, TCIM, TDO2, TGFBR3, TIGD1, TMPO-AS1, TMTC1, TNFAIP6, TNFRSF11B, TOX2, TREM1, TSPAN12, TUBB1, UGT8, VASH2, VCAN, ZBTB24,
ZC4H2, ZEB1, ZEB2, ZNF239, ZNF331, ZNF711, ZNF788P, ZNF804A, ZNF850, ZNF90

Down-regulated or lower (364):
TXNIP KANK4 CARD18 FGD2 ECM2 ERBB3 FOLR3 KRT16 B4GALNT3 TMEM79 PLD5 GALNT5 DDX60L SRGAP3 FBXO32 LY96 CRABP2 RAB7B LOC100133583 NOTCH3 ZNF114 MX2 ZFP57 UBA7 EPHA1
FAT2 IL36G TYMP PIK3IP1 CFB KRTDAP CIMAP1B CAMP ANOS1 LYPD3 SPRR1A S100A7 TNFSF13B HERC6 HLA-DQB1 HLA-DQA1 SLC28A3 TMC4 IL2RG CLDN1 CDK18 HOPX SP6 MYCL IFIT2
GPNMB C1S LINC01133 SLAMF7 ACP5 LEMD1 ENTPD2 MXRA5 CLDN7 DLX3 TGM1 SPRR1B SBSN OVOL1 LOC100506895 PLEKHG1 IFI44L MISP EVPL XG XAF1 HR SCEL SLC44A3 KIFC2
KLK11 VSNL1 MATN2 EPSTI1 IFI27 KRT4 HCP5 NCKAP5 IFIT3 DSG3 TPRXL RFTN1 IRF7 SDCBP2 PRRG4 TRANK1 MMP10 GDPD3 HERC5 POSTN HLA-F IFIH1 GPR15LG KLK7 ANO9
RHBDL2 CTSO PPL ADGRG1 MAF SAMD9 SYK ARRDC4 STARD5 PCGF5 TREM2 DAPK1 CADM1 ACE2 DAPL1 PRSS8 SACK1F TMC8 SAMHD1 SPINK5 ATF3 ALDH3B2 KCNS1 SLC16A4 MIR205HG
GAA LOC100288152 LOC100507644 ZPLD1 NMRAL2P CLTRN PLBD1 BNIPL C1orf54 RAB11FIP4 STAT5A RSAD2 AGPAT3 TRIM29 LOC100289086 CD86 LOC100506918 KCNS3 LGALS7B LYPD6B C11orf52 RGCC BCAM EPPK1 ACKR3
NOD2 FBXL16 LOC100240734 IFIT1 DIRC3 WFDC5 SPRR2B ST14 LINC00865 S100A8 IFI6 LOC100507487 APOL1 CXCL10 DUOXA1 IL17RE ADGRF4 FANK1 CCDC146 SLC47A2 OAS2 DHRS9 GBP4 RTP4 VLDLR-AS1
STAT1 SLC24A3 IL1R2 CAPN3 UGT1A10 CXCL11 LAMP3 DUOX1 FZD10 KLK10 VAV3 OAS1 TINCR IVL CWH43 MMP3 LINC00520 SERPINB3 MMP9 SLC67A1 CYP1A1 RHCG APOL2 TFCP2L1 IL22RA1
PKP1 PRICKLE1 FGFR3 DDX60 OASL MMP28 TENT5B TRNP1 FAM167A IRX4 PITPNM3 FBXO2 SLC15A3 PAQR6 GGT1 GIMAP8 KLHDC1 GCNT2 DOCK8 LCE3D SPRR2G PAPPA2 IFI35 RAB39B PHKA1
TP53AIP1 S100A12 CERS3 ADAP1 CYP2S1 PAMR1 IGFL2 TNFSF10 PGLYRP4 GBP6 ETV7 CXCL16 CRYAB LTB4R SPINK6 TLR3 S100A9 CAPNS2 RNF128 ST6GALNAC2 TMPRSS4 SLC2A1 MIR503 CYB5R2 PARP9
PLAAT4 PSORS1C1 HOXC11 CDH16 S100P CELSR2 IFI44 COXFA4L3 SPRR2C TLR1 IGFL1 PLA2G10 EGLN3 IGSF9 ARL14 TMEM61 CCL5 SCN4B SYTL1 APOD LINC00900 APOBEC3F BATF2 VIPR1 ZCCHC2
CEACAM19 SP110 RIGI SLC6A11 MX1 HELZ2 TAGLN SPINK7 PI3 USP18 KLF8 H2BC21 SYBU H2AC19 AHNAK2 HCG4 CMPK2 ADHFE1 SLPI DSCAM ZSCAN31 SAMD9L NLRC5 QPCT ALOX15B
AQP3 DEPP1 SSPN AKR1B10 TDRD7 LDAF1 C6orf132 ALOXE3 SH2D3C DSC2 NUPR1 CCDC80 HSH2D LOC692247 SEMA4A GGTLC3 FABP6 ARHGAP27 TMEM140 THEMIS2 ISG15 BST2 SECTM1 BLNK CBLN3
ZNF750 HSD17B2 GRHL3 TMC6 FXYD3 TRIM22 IRF1 H2AC18 MAFB KRTAP19-1 SPRR3 MMRN2 LOC100506267 OLFML2A ABCA12 UGT1A4 RIPK3 RAPGEFL1 WNT10A ACACB CXCL14 GGTLC1 VLDLR CYP39A1 S1PR5
ST6GALNAC3 KLF4 PLEKHA4 PLCD1 OLFML3 RNF43 IL1RN KLK5 TMEM45B PNLIPRP3 A2ML1 KDF1 GBP1 RASD2
